AB-92-GP61_10uM
Homo sapiens, Harmonizome dataset NIBR DRUG-seq U2OS MoA Box Gene Expression Profiles

Dose=10uM, JTE-607 free base (Novartis, 9938545)

Link: https://pubchem.ncbi.nlm.nih.gov/compound/9938545
Set type: drug perturbation
Association: gene-drug perturbation associations by differential expression of gene following drug perturbation
Measurement: gene expression by RNA-seq

Increased expression (109):
- SH2D4B (SH2 domain containing 4B)
- DNAH3 (dynein axonemal heavy chain 3)
- CSF3 (colony stimulating factor 3)
- ATP6V0B (ATPase H+ transporting V0 subunit b)
- GDF15 (growth differentiation factor 15)
- PPIA (peptidylprolyl isomerase A)
- MLC1 (modulator of VRAC current 1)
- CDPF1 (cysteine rich DPF motif domain containing 1)
- PHLDA2 (pleckstrin homology like domain family A member 2)
- RPL35 (ribosomal protein L35)
- DHRS2 (dehydrogenase/reductase 2)
- S100A2 (S100 calcium binding protein A2)
- CCNE1 (cyclin E1)
- S100A6 (S100 calcium binding protein A6)
- GAST (gastrin)
- KRT18 (keratin 18)
- RPS18 (ribosomal protein S18)
- EPHA2 (EPH receptor A2)
- CKB (creatine kinase B)
- IRGM (immunity related GTPase M)
- CRABP2 (cellular retinoic acid binding protein 2)
- SSX4 (SSX family member 4)
- PGF (placental growth factor)
- KRT7 (keratin 7)
- COX4I1 (cytochrome c oxidase subunit 4I1)
- OCIAD2 (OCIA domain containing 2)
- ETV7 (ETS variant transcription factor 7)
- LGALS1 (galectin 1)
- MYL2 (myosin light chain 2)
- RRAD (RRAD, Ras related glycolysis inhibitor and calcium channel regulator)
- IER3 (immediate early response 3)
- TNNC2 (troponin C2, fast skeletal type)
- MC5R (melanocortin 5 receptor)
- SLC20A1 (solute carrier family 20 member 1)
- PYGM (glycogen phosphorylase, muscle associated)
- MYEOV (myeloma overexpressed)
- MDK (midkine)
- PPIF (peptidylprolyl isomerase F)
- KISS1 (KiSS-1 metastasis suppressor)
- RNASE7 (ribonuclease A family member 7)
- PRR20G (proline rich 20G)
- BCL2L1 (BCL2 like 1)
- NOP16 (NOP16 nucleolar protein)
- DNAI1 (dynein axonemal intermediate chain 1)
- FAU (FAU ubiquitin like and ribosomal protein S30 fusion)
- TMA7 (translation machinery associated 7 homolog)
- TRIM43 (tripartite motif containing 43)
- MYL12A (myosin light chain 12A)
- ICMT (isoprenylcysteine carboxyl methyltransferase)
- PCSK1N (proprotein convertase subtilisin/kexin type 1 inhibitor)
- ACOT1 (acyl-CoA thioesterase 1)
- TRMT112 (tRNA methyltransferase activator subunit 11-2)
- MTCH1 (mitochondrial carrier 1)
- SIVA1 (SIVA1 apoptosis inducing factor)
- REXO2 (RNA exonuclease 2)
- COL26A1 (collagen type XXVI alpha 1 chain)
- NPPC (natriuretic peptide C)
- RPS10 (ribosomal protein S10)
- MDFI (MyoD family inhibitor)
- SLC25A21 (solute carrier family 25 member 21)
- SLC6A3 (solute carrier family 6 member 3)
- CD63 (CD63 molecule)
- ACOT7 (acyl-CoA thioesterase 7)
- TM4SF1 (transmembrane 4 L six family member 1)
- TLE5 (TLE family member 5, transcriptional modulator)
- PHC2 (polyhomeotic homolog 2)
- RNF223 (ring finger protein 223)
- RBBP4 (RB binding protein 4, chromatin remodeling factor)
- RPS11 (ribosomal protein S11)
- RPL7A (ribosomal protein L7a)
- NANS (N-acetylneuraminate synthase)
- LAPTM5 (lysosomal protein transmembrane 5)
- MTHFD1 (methylenetetrahydrofolate dehydrogenase, cyclohydrolase and formyltetrahydrofolate synthetase 1)
- PLAUR (plasminogen activator, urokinase receptor)
- ID3 (inhibitor of DNA binding 3)
- RBM38 (RNA binding motif protein 38)
- KRT75 (keratin 75)
- TNFSF9 (TNF superfamily member 9)
- LCK (LCK proto-oncogene, Src family tyrosine kinase)
- CRYBA4 (crystallin beta A4)
- TNFAIP2 (TNF alpha induced protein 2)
- ADM5 (adrenomedullin 5 (putative))
- BRINP2 (BMP/retinoic acid inducible neural specific 2)
- ELOB (elongin B)
- MAP1LC3B (microtubule associated protein 1 light chain 3 beta)
- MCAM (melanoma cell adhesion molecule)
- MZT2A (mitotic spindle organizing protein 2A)
- CYTH4 (cytohesin 4)
- PSG9 (pregnancy specific beta-1-glycoprotein 9)
- PFN1 (profilin 1)
- RPL13A (ribosomal protein L13a)
- EIF3L (eukaryotic translation initiation factor 3 subunit L)
- MYH7 (myosin heavy chain 7)
- TUBA4A (tubulin alpha 4a)
- MYBL2 (MYB proto-oncogene like 2)
- RPL19 (ribosomal protein L19)
- PXMP2 (peroxisomal membrane protein 2)
- CSF2 (colony stimulating factor 2)
- RPL3 (ribosomal protein L3)
- MYH6 (myosin heavy chain 6)
- TRAF4 (TNF receptor associated factor 4)
- ITGB1BP1 (integrin subunit beta 1 binding protein 1)
- TNNT1 (troponin T1, slow skeletal type)
- TSPO (translocator protein)
- SDC4 (syndecan 4)
- SNAPC1 (small nuclear RNA activating complex polypeptide 1)
- AOC2 (amine oxidase copper containing 2)
- HOXA5 (homeobox A5)
- SMOC1 (SPARC related modular calcium binding 1)

Decreased expression (306):
CCDC85B MRPL12 ZNRD2 CENPM VPS28 POLR2L MICOS13 CISD3 DBNL BOP1 CCND2 SNX8 SCAND1 CHMP6 PIKFYVE RNASEH2C TFDP1 TBL3 PDXK BOLA2B FIS1 NDUFA11 RUVBL2 TEDC2 PNKP
NT5C SZRD1 CD151 TMEM160 NDUFAF8 SLC33A2 PTGES2 DGAT1 FES PTRH1 FUOM CCDC142 PHPT1 ECI1 SLC25A6 FPGS C19orf53 NDUFAF3 MRPL57 DFFA FAAP100 CCDC167 VPS51 FKBP2 TMEM256
UCP2 GAMT NELFE UFM1 DEF8 TP53I3 OST4 SLC25A11 PAXX PCYT2 LARP6 IMP4 WDR18 NDUFB10 ASAH1 MED16 AIFM2 HSPA1A RRP7A TAF10 POLR2E NDUFA3 SCD C19orf81 DMAC1
METRN MRPS16 INTS11 FANCA PYCR3 NOTCH2NLC NUDT8 DENR SCRN2 CNFN A1BG TBC1D31 EIF3C GRK6 COA3 BCKDK PFKL RMND5B TROAP MOV10 REX1BD C19orf33 ZNHIT2 EDF1 TMEM179B
PGP EIF4EBP1 PCIF1 CSNK1E NUDT21 ZDHHC12 TCP11L1 THOC6 GALE TXN2 CCS SSNA1 FLOT1 INTS1 GPAA1 NAXE MSRB1 METTL1 SLPI TRIOBP ANTKMT TMEM141 BORCS8 IFT22 SLC25A10
SPRYD3 ESYT1 NLE1 C8orf82 TIMM13 NHP2 SLC39A3 OPLAH FTL RAD9A FZR1 TUBB NUDT18 SNX17 NDUFA13 ANAPC11 SURF1 B9D1 POLR2J WDR24 KRT81 FAHD2A RCOR3 TIMM10 NME3
SERPINE1 TUFM DNLZ TIMM10B PCLO MIEN1 GMPPB TMEM53 CCNI NOC4L DHPS EXOSC4 TMEM120A NAA38 LMNA LMNB1 VKORC1 UQCC3 MAPK12 TRMT2A MYL6 COX8A DUSP3 ANXA2 MICALL1
HSPA1B MTG1 COA4 OTUB1 AMDHD2 PRRC2B APLP2 TOMM22 ZDHHC2 NOAZFP SLC27A1 HIGD2A IDH3G CATSPER1 MED8 ZNF740 DCXR DENND10 ROGDI BIRC2 BLOC1S1 AIMP1 HGH1 VPS25 TMBIM6
TAX1BP3 NACC2 AGTRAP LRRC41 INO80B CHID1 IPO4 CIRBP CAPNS1 MRPL55 CDC25B RABL2B SENP3 ATP5MC1 ASL DDRGK1 SARS2 DDX41 E4F1 WWOX NCOA3 SYNJ2 UBTF SUMF2 NDUFS5
MRPL24 TM7SF2 OBSL1 XPO7 JMJD4 ZSCAN2 CDCA3 USP22 INAFM1 PPP1CA MPG CHTF18 METTL26 GALK1 ZNF592 CARHSP1 HNRNPU AGO2 TEDC1 COPS6 SLC35B2 PDLIM7 ADORA2A MPRIP NDUFV1
THAP8 GSDMD TRPT1 NFATC2IP HUS1 MRM1 ZFPL1 GSTK1 MED11 NTHL1 AP4M1 ALDH16A1 TUSC2 LMBR1L YIF1A GCDH PAFAH1B3 RAD23A RASA4B APEH HSD17B4 CEP76 JMJD8 NSMCE1 PTBP1
CLIC4 DCTN1 MRPL30 METTL4 SLC39A7 RBFA ADCK5 BOK GDF11 CDK4 RUNX2 MCC MYL9 EIF4G3 ZNF771 DHDDS TMEM38B GNG12 ERCC8 STMP1 UQCC2 THEM6 FAM174C THTPA TSR3
MPND MCM4 MAN2C1 CLIP4 TRAPPC1 TIMM50
